Organism: Homo sapiens
Source: Harmonizome dataset CMAP Signatures of Differentially Expressed Genes for Small Molecules
Set type: small molecule perturbation
Association: gene-small molecule associations by differential expression of gene following small molecule perturbation
Measurement: gene expression by microarray

Increased expression (97):
ABCG1, ADAP1, AKR1C1, AKR1C2, ANGPTL4, ARK2N, ATF7IP, BMP1, CACFD1, CCNP, CCR1, CEACAM7, CFAP70, CFLAR, CIDEB, CLCA1, CLEC3B, CYP2A6, DPF1, DSCAM, DUSP1, EFNB2, EGR1, ERC2, ETS1,
FAM234B, FBXW7, FGFR2, FMO5, GAS7, GDPD2, GGA1, GPATCH4, GRIK5, H4C2, HUS1, IGFALS, IKZF1, INE1, IQCC, ITGB6, JADE2, KCNJ2, KIAA0319L, KLK13, KRT19P2, KRT6A, LBP, LILRB3, MBP,
MIR9-1HG, MLNR, MT1F, MT1H, MT1HL1, MT1M, MT1X, MYL11, NAV2, NEBL, NFKBIB, NIPAL2, NNMT, NPHP1, NR4A3, PCDH11Y, PCDHGA10, PDE6B, PDE9A, PIK3R5, PLAG1, PRKCE, PRORP, PSG1, PTCRA,
RAB36, REM1, RLN2, RUNX1, SBNO1, SCNN1A, SLC2A9, SLCO1C1, SPHK2, ST3GAL6, STRA6, STRN3, SUZ12P1, SYN3, TACC1, TAOK2, TJP3, TLR2, TNK2, TSC22D2, ZFP36L2, ZXDB

Decreased expression (98):
AADAC, ANXA10, APBB1, ARL15, ARMCX4, C14orf93, CBX8, CCL27, CD101, CDKN2AIP, CDKN2D, CEBPA, CGREF1, CNIH3, COBL, COLGALT2, CPSF7, CTDP1, CXCL1, CXCL8, DCAF17, DNAJA4, DOC2A, DPF3, DTX2,
EDC4, EGF, ELMO3, FAM204A, FCGR2A, FKBP10, FZD3, FZD8, GABPA, GDAP1, GDAP2, GMIP, GNAZ, GNL1, GRPR, GTF3C5, GUCY1B2, H2AC13, HOXA6, HYAL3, IL1B, IL33, JCAD, KCNS1, KRI1,
KRT75, LIG4, LMO7, LY86, MAGEF1, MAP1S, MCC, MXD3, NBEAL2, NME5, NOL6, NPY1R, NUDT6, PAQR6, PARM1, PAX9, PC, PCDHA9, PDE12, PGCKA1, PGGT1B, PLAU, PLEKHO1, PLK2, PODXL2,
PPP1R13B, PROSER1, PRR7, RNF39, RNPEPL1, S100A3, SEMA3A, SLC20A2, SLC22A14, SLC25A21, SLC39A1, SPEG, TNFSF15, TUBG2, TXLNG, VN1R1, WHRN, WNT7A, ZNF37BP, ZNF675, ZNF702P, ZNF711, ZNF76

Gene list: clobetasol-4497
